# Belinostat_NCI-H23

Organism: Homo sapiens
Source: Harmonizome dataset Tahoe Therapeutics Tahoe 100M Perturbation Atlas
Set type: drug perturbation
Association: gene-drug perturbation associations by differential expression of gene following drug perturbation
Measurement: gene expression by RNA-seq

Belinostat perturbation in NCI-H23 cell line (Tahoe Therapeutics)

Increased expression (100):
AKAP12, HSP90AB1, MCL1, YBX3, PCBP2, EGR1, EEF1A1, RAD51B, GAPDH, ITGB1, CANX, ACTR3, EXT1, KPNA4, TPM3, NCAPD2, ZBTB20, BNIP3L, BRD2, ACTR2, TPI1, GOLGB1, CSNK1A1, BPTF, PRKDC,
RRM2, KDM2A, EIF2AK2, DNAJC5, EXOC4, PCLO, P4HB, STK4, COPA, CLTC, IMMP2L, EIF4G3, NFAT5, NABP1, SETD5, ATRX, PYGL, CAPZA1, BCLAF1, WNK1, EEF2, APLP2, ADIPOR2, PTPN12, CEP250,
RSF1, ASH1L, ZNF638, ERC1, FOS, PTK2, STAG2, UBR4, ELL2, HDGF, UBC, ADAR, WSB1, CDK19, DNAJA1, HERC4, TPM4, PPME1, YWHAE, DDX5, MSN, WDR70, EEF1G, UBN2, KTN1,
ANO6, DENR, AFF3, GSK3B, MKI67, HSPA9, RAPGEF6, GDI2, SUPT6H, HNRNPH3, SYNE2, CCNL1, SPTAN1, MYH9, DIAPH3, GBE1, JMJD1C, PRKN, SNRNP200, SFTPA2, DSPP, WASF2, ZKSCAN1, TFPI2, FNIP1

Decreased expression (100):
EIF5B, TRIO, MT2A, TMSB10, PTMA, IGF1R, RPS8, RPLP1, ATP11A, CAVIN1, RPS21, RPL26, EFNA5, RPL38, SLC16A1, RPL36, PA2G4, MYL12B, LRRFIP1, VIM, RPL35A, FSCN1, RPL9, RPL17-C18orf32, RPL27,
PDE10A, RPL12, TMEM165, HMGA1, TOP1, ATP5F1E, RPL18, KCNQ5, ACTG1, NPR2, PPM1L, NFIA, ATP1B3, CRIM1, RPS27A, ERRFI1, RPL23, BASP1, RNF38, PSMA7, SEMA3C, DCUN1D4, RPS10, SBNO1, LDHB,
HM13, RPLP2, SRSF11, LMNA, PPM1G, SMAD3, NCOA7, KMT2C, ALCAM, SSH2, RPL13A, HSP90AA1, TM4SF1, RPL34, NAP1L1, TANC1, RPS19, SINHCAF, HSPA5, S100A11, U2SURP, GPHN, RPL32, RUSC2, EML4,
TPM2, BSG, CDK6, TANC2, YWHAB, CCL20, SLMAP, RBM25, SEMA4B, DAAM1, COTL1, DCAF5, RASAL2, RPL31, GNAS, DNAJC2, SYT1, B2M, PDE8A, RAI14, PRPF40A, NXN, GPRC5A, FMNL2, CHST11
